CRCGN011_HEPG2_24H:P10
Homo sapiens, Harmonizome dataset Carcinogenome Chemical Perturbation Carcinogenicity Signatures

promethazine 5.05 um perturbation at 24 h in HEPG2 (Carcinogenome)

Set type: small molecule perturbation
Association: gene-small molecule perturbation associations by differential expression of gene following small molecule perturbation
Measurement: gene expression by L1000 assay

Increased expression (33):
AMDHD2, PPP1R13B, TATDN2, TLR4, PRKCH, ATP11B, PLSCR3, RNF167, PFKL, DNAJB2, CCNF, ARID4B, MAST2, CAPN15, BMP4, DOK4, PWP2, BBS7, GCLM, CCNA1, SLC25A46, HSD17B8, FLNA, ATG2A, RYR1,
SORBS3, DEF6, CCP110, NBPF3, ATP1A4, HOXA7, ITM2A, ARL8B

Decreased expression (38):
GNAS HAT1 ITGAE PCCB TRIB3 PPP2R3C SLC5A6 KDM3A CNDP2 ZMIZ1 ADI1 PKIG YME1L1 BLNK FIS1 TLCD3A CTNND1 SLC35F2 CD320 SNX11 NIF3L1 LY86 YAF2 SLC29A3 GMNN
TBC1D1 MMADHC HSD17B6 NDUFS4 COX7B PELO MTPAP OSBPL10 RAP2C BMPR1A KCNS3 SH3TC2 COXFA4
